# CPC013 PC3 24H-BRD-K91355947-10.0

Organism: Homo sapiens
Source: Enrichr library LINCS L1000 Chem Pert
Set type: genes differentially expressed after treatment with a drug or compound
Resource: https://clue.io/

Up-regulated or higher (11):
- ARFRP1 (ARF related protein 1)
- FAM234B (family with sequence similarity 234 member B)
- LSM14A (LSM14A mRNA processing body assembly factor)
- APOA1 (apolipoprotein A1)
- INF2 (inverted formin 2)
- XBP1 (X-box binding protein 1)
- VPS26C (VPS26 endosomal protein sorting factor C)
- OGFOD1 (2-oxoglutarate and iron dependent oxygenase domain containing 1)
- MARS1 (methionyl-tRNA synthetase 1)
- PPID (peptidylprolyl isomerase D)
- CCDC15 (coiled-coil domain containing 15)

Down-regulated or lower (20):
- ABCA6 (ATP binding cassette subfamily A member 6)
- AGRN (agrin)
- AKAP13 (A-kinase anchoring protein 13)
- ALDH9A1 (aldehyde dehydrogenase 9 family member A1)
- AMDHD2 (amidohydrolase domain containing 2)
- APOC1 (apolipoprotein C1)
- BBS4 (Bardet-Biedl syndrome 4)
- BDH2 (3-hydroxybutyrate dehydrogenase 2)
- BNC2 (basonuclin zinc finger protein 2)
- CASKIN2 (CASK interacting protein 2)
- CHEK1 (checkpoint kinase 1)
- CLEC1B (C-type lectin domain family 1 member B)
- ESR1 (estrogen receptor 1)
- GPR65 (G protein-coupled receptor 65)
- HADHA (hydroxyacyl-CoA dehydrogenase trifunctional multienzyme complex subunit alpha)
- HEMK1 (HemK methyltransferase 1, mitochondrial release factors N(5)-glutamine)
- IFT122 (intraflagellar transport 122)
- NRXN2 (neurexin 2)
- P4HA2 (prolyl 4-hydroxylase subunit alpha 2)
- UBR7 (ubiquitin protein ligase E3 component n-recognin 7)
